Organism: Mus musculus
Source: Enrichr library Drug Perturbations from GEO
Set type: genes differentially expressed after treatment with a drug or compound
Resource: http://www.ncbi.nlm.nih.gov/geo/

Up-regulated or higher (293):
Slc19a2, Gm10335, Snhg6, Rps5, Psmb6, Arhgdib, Golga7, Cgref1, Rps3, Fgf7, Mmp13, Psmc3, Psmd2, Btg2, Gpx1, Rps9, Mgp, Hprt1, Map2k3, Tacc2, Saraf, Impdh2, Ier3, Cyba, Slbp,
Akr1b8, Rbm43, Pgrmc1, Psma3, Dynlrb1, Bud31, Ndufa12, Prpf8, Ubb-ps, Rpa1, Msh6, Rbbp4, Atp5mc3, Erdr1x, Rela, Cct5, Cks2, Cd9, Sumo2, Pttg1ip, Anxa8, Spp1, Ramp3, Zfp36l2, Paics,
Atp6v0c, Uba52, Gm12191, Prdx2, Nr4a1, Dcxr, Exosc9, Rad51, Tuba4a, Prdx1, H2az1, Cited2, Lgals1, Tnfrsf12a, Fam162a, Sat1, Oaf, Mif, Psmd6, Ppp1cc, Odc1, Gtse1, Ppid, Rps18-ps6, Cdk1,
Vkorc1, Mmp10, Hint1, Mcm7, Pkm, Tmem176b, 1200015M12Rik, Lum, Rps16-ps2, Eif2s3x, LOC100504949, Cdkn1a, Ndufa13, Plin2, Lyz1, Ifi30, Fos, Lyz2, Gpi1, Ptges, Cd24a, Pop4, Fam107b, Gsto1, Ssna1,
Raet1a, Grpel1, Btg1, BC094435, Srxn1, Pnp, Thbd, Ngdn, Ccng2, Ldhb, Rplp1, Carhsp1, Cct6a, Eif3g, Pcna, Capg, Sqstm1, Cryab, Areg, Zfp622, 6430706D22Rik, Rpl28, Ddit4, Fxyd5, Snrpe,
Ckap2, Sfr1, Tpi1, Scap, Cdc20, Lgals3, Eif3d, Ppbp, Rps27l, Id1, Serpinb6a, Sdf2, Pdpn, Snrpb, Med10, Hmgn1, Gzme, Rps14, Ptma, Tomm20, Mt1, 1200016E24RIK, Thy1, Ccng1, Psma4,
Rnase4, Lrp10, Rrm2, Arl4c, Nt5c, Gm13363, Sdcbp2, Dnajc9, H3f3b, Ccl9, S100a4, Aqp1, Tax1bp3, Egr1, Errfi1, Cd81, Tm4sf1, Phlda3, Tipin, Tmbim1, Pmaip1, E430024C06RIK, Has2, Akirin1, Tnks2,
Ecm1, Procr, Siva1, Prdx5, Rps27rt, Pnp2, Esd, Fth1, Gm5805, Bax, Ndufc2, Mt2, Clic1, Igfbp4, Ifitm3, Ldha, Rars1, Grem1, Hmgb3, Psmd8, Pttg1, Ifrd1, Ddit4l, Ephx1, Rplp0,
Aprt, Cd14, Utp4, Pmm1, Mdm2, Ubc, Scand1, Ly6a, Snrpc, Ifitm2, Pigf, Adh5, Socs5, Rps23, Ubald2, Ahcy, Atox1, Eif6, Hspa1b, Ampd2, Gja1, Crip2, Ptgs2, Nme2, Rpl4,
Dusp1, Smim14, Il1rl1, Arl6ip1, Emp3, Sdcbp, B230219D22Rik, Cyrib, Gm13430, Mapk13, Lxn, Rgs16, Polr2k, Ubxn1, Sgk1, Tspan4, Pclaf, Prr13, Abhd4, Cox5a, Cdk9, Bscl2, Tob1, 3930401B19Rik, Ghitm,
Ugdh, Utp3, Rpl13a, Cavin2, Xist, Dusp6, Ereg, Gzmd, Rpl26, S100a13, Csnk2b, Stmn1, Tmbim4, Rpl6, Cbfb, Rnf149, Psmb3, Sertad1, Ier2, Rpl22, Cox4i1, Mak16, Nudt21, Pml, Ei24,
Npc2, Trp53inp1, Mknk2, Hmga1b, Phlda1, Slc25a3, Hax1, Nfe2l2, Vps35, Tuba1b, Mcpt8, Mcm6, Rpl19, Ccnd1, Psmb4, Junb, Mxra8, Fosl1

Down-regulated or lower (307):
Aars1, Abracl, Acta1, Acta2, Actg2, Actn1, Actn4, Actr2, Actr3, Adam12, Adam19, Adam9, Akap12, Ank, Ankrd1, Anxa1, Anxa3, Anxa5, Anxa6, Aplp2, App, Arhgef18, Arl1, Arl5a, Arpc4,
Asns, Atp2a2, Atp5me, Axl, B2m, Bag2, Basp1, Bcat1, Bex1, Bex3, Bgn, Cald1, Calr, Calu, Capzb, Cavin3, Ccdc80, Ccn1, Ccn2, Ccn4, Ccnd2, Cd200, Cd248, Cdc42bpa, Cdc42ep3,
Cdh11, Cdh2, Cfl1, Chst12, Ckb, Clic4, Cltc, Cnn1, Cnn2, Cnn3, Col11a1, Col12a1, Col1a1, Col1a2, Col3a1, Col4a1, Col4a2, Col4a5, Col5a1, Col5a2, Col7a1, Col8a1, Cop1, Cox6c, Crct1,
Crtap, Csde1, Csf1, Csrp1, Csrp2, Ctnna1, Ctnnd1, Ctsc, Ctsd, Ctsl, Cxcl12, Cyb5r1, Cyb5r3, Ddb1, Dlg1, Dnajb4, Dpysl3, Dync1h1, Dynll1, Efemp2, Eif4ebp1, Emc2, Enah, Etfb, Ext1,
F2r, F3, Fabp5, Fabp7, Farp1, Fbln2, Fbln5, Fbn1, Fermt2, Fhl1, Fibin, Fkbp10, Flna, Flnb, Flnc, Fn1, Fscn1, Fstl1, Fxyd6, Gadd45g, Gars1, Gask1b, Ghr, Gjb2, Glipr1,
Glo1, Gm12481, Gm2897, GM3601, Gm4076, Gm5526, Gnb1, Gng11, Gng12, Golim4, Gpc4, Grb10, Gsn, H19, H2bc13, Hacd1, Hacd4, Hbegf, Hdlbp, Hmga2, Hsd17b12, Hsp90b1, Hspa5, Hspb1, Hspg2,
Htra1, Dap, Iars1, Igf2, Igfbp2, Igfbp7, Ilk, Inhba, Inpp5a, Iqgap1, Itga5, Itgav, Itgb1, Kdelr3, Khdrbs3, Lce1f, Lce1h, Lox, Loxl1, Loxl2, Lpp, Lrp1, Lrrc59, Ltbp2, Macf1,
Manf, Mast2, Mbnl1, Meg3, Mest, Mfap5, Mfge8, Mgll, Mmd, Mprip, Msn, Psap, Mtch1, Mthfd2, Myadm, Myh9, Myl6, Myl9, Myo1c, Nars1, Ncam1, Nedd4, Nfe2l1, Nid1, Noct, Nppb,
Nrp1, Nudcd3, Nupr1, Oat, Ostc, P3h4, P4ha1, P4hb, Palld, Pappa, Parm1, Parva, Pawr, Pdgfc, Pdia3, Pdia5, Pdlim1, Pdlim7, Pdzrn3, Pfn1, Phldb2, Picalm, Plod3, Postn, Ppic,
Prdx6, Prnp, Prss23, Cap1, Psat1, Lars1, Rab7, Rap1gds1, Rbms1, Rbpms2, Rcn1, Rcn2, Rcn3, Rexo2, Rhoq, Rnd3, Rnf128, Rpl10a, Rpl22l1, Rpl3, Rpn2, Rps12, Rps6ka2, Rrbp1, Rsu1,
Rtn4, Samd4, Sars1, Sec23a, Sec61a1, Septin11, Serp1, Serpine1, Serpinf1, Serpinh1, Sh3glb1, Sh3kbp1, Slc1a6, Slc20a1, Slc44a2, Slc7a5, Slit2, Sparc, Spcs3, Specc1, Sptbn1, Srpra, Stt3b, Tagln, Tagln2,
Tanc1, Tceal8, Tceal9, Me1, Tgfb1i1, Tgfb3, Tgm2, Thbs1, Thbs2, Tll1, Tln1, Tmsb10, Tmsb4x, Tnc, Tpm1, Tpm2, Trio, Tspan2, Tspan9, Tuba1a, Txndc5, Unc5b, Uso1, Vcl, Vdac2,
Wdr1, Wls, Wnk1, Xbp1, Xpot, Zyx

Gene list: cisplatin DB00515 mouse GSE6206 sample 2692
Study: GSE6206
